# CPC006 VCAP 24H-niclosamide-10.0

Organism: Homo sapiens
Source: Enrichr library LINCS L1000 Chem Pert
Set type: genes differentially expressed after treatment with a drug or compound
Resource: https://clue.io/

Up-regulated or higher (216):
AASS, ABCA1, ABL1, ACAD8, ACTG1, ADAMTS7, ADAMTS8, ADCYAP1, ADH5, ADRA2A, AGRN, AKR1C2, AKT1, ALDH1L1, ALDH3A2, ALG8, ALOX5AP, ANKRD12, ANP32A, APBA1, APMAP, APOE, ARHGAP28, ARHGEF18, ARHGEF3,
ARID5B, ASCL1, ASIC2, ASMT, ATG9A, ATP2B1, ATRX, BAG4, BATF, BIRC3, C11orf71, C2CD5, CA12, CA14, CACNA1I, CALU, CAPN10, CAPRIN1, CBFA2T2, CBLL1, CCDC59, CCHCR1, CCL25, CCNA2, CCR9,
CD81, CDC14A, CDHR1, CDK10, CDK2, CDK8, CDKN2D, CEP72, CFAP45, CFH, CHRDL1, CIZ1, CLCN7, CLEC11A, CLN3, CLPX, CLTA, CNKSR1, CNMD, COL1A1, COL8A2, CPD, CREB3L1, CSDE1, CT62,
CTF1, CYP2W1, DARS1, DCAF10, DCAF11, DDIT4, DICER1, DLGAP1, DLGAP4, DNAI2, DNAJC6, DNAJC9, DNMT1, DNMT3L, DPM2, DPYSL4, DSG2, DTNA, ECEL1, EDA2R, EDEM3, EFCAB11, EIF5B, ENTREP3, EP300,
EP400, EPAS1, EPS8, ERLIN1, ESR1, EZH1, FAM53C, FBXO9, FERRY3, FOXRED2, GAA, GAPDH, GMNN, GNAT1, GNB5, GNG5, GNS, GRID2, GRIK1, GTSE1, HAVCR1, HIGD1B, HLA-DRB4, HLF, HNF4G,
HRC, HSD17B11, HSPH1, IDH3A, IGHM, ITGB2, ITGB3, JPT2, JUN, KCNJ5, LMO4, LOXL2, MACO1, MAPKBP1, MELK, MNAT1, MRPL12, MVB12B, NAXD, NOSIP, NOTCH1, NPBWR2, NPEPL1, NQO2, NR2F6,
NREP, NTRK2, NUDT21, OGFRL1, P2RY14, P2RY2, PAF1, PATJ, PIGF, PKLR, PKP3, PLCE1, PLXDC1, PLXNA1, PMP22, PMPCA, PODXL, PPARG, PPP1R14B, PPP2R5B, PRCP, PRX, PSMB5, PTGDR, PTK2B,
PTPRC, RBM15B, RFPL2, RFX1, RGS5, RIMS2, RNASEH2A, RPA1, RPL18, RREB1, RRP8, SERPINB13, SFI1, SIKE1, SLC22A1, SLC30A10, SLC30A3, SLC3A2, SOD2, SOX11, SPDL1, SPINK2, SPP1, SPPL2B, SQLE,
SRC, SSTR3, ST3GAL6, STX1A, SULT1E1, SYNGR3, TALDO1, TANC2, TP53, TRIM13, UNC93B1, WASHC3, ZWILCH, ZWINT, ZXDB, ZXDC

Down-regulated or lower (160):
PSMG1, ELF4, DLK2, UBE2L6, ARL3, NR4A2, APOE, DEGS1, NT5DC2, EED, CSTF1, CDC25A, DHRS7B, C2CD2, SNTB2, AGFG1, BMI1, CD14, EMC9, FRMD4B, STAT5B, ARMC8, FCGRT, HNRNPL, ATXN7L1,
CD47, CCDC170, BRD3, ZC2HC1C, ZMYM2, BCLAF1, HNRNPC, ADAM5, DDOST, PSME2, CD4, LINC01558, DCAKD, GUK1, MYL9, FXYD6, TRAM2, C22orf31, ANXA2P3, FRAT2, ARL6IP1, HMBS, ADRB2, EFCAB14, PIP4K2B,
TIMM17B, ACOT7, HLA-DMA, ZSCAN12, GPATCH3, AGER, ARFGAP1, H2AZ2, AMH, DDX3X, ZZEF1, FGFR2, ANKRD36BP2, ZNF821, PRKACA, CDC42, CASC3, ADGRE3, CACNG2, MTFR1, SMNDC1, GMPR2, ARAP3, ABCC6, OXCT1,
FAM120A, COPB2, CDK14, GATA2, EEA1, CD84, CES3, ABHD2, CDC16, FBXW4P1, ATP8B4, DLGAP1, ATP2C1, LINC01565, ASB1, ASGR2, SEC61A2, CALR, BABAM2, GTSE1, LYRM1, ANXA2, AGK, ZNF91, TARBP1,
GOLGB1, MAPKAPK2, ARL1, GFI1B, TGFBR2, ALAD, CDC14A, GNPTAB, ARHGAP25, CER1, ZYX, GUCY1A2, AMD1, ADM, FLJ11292, QTMAN, GK, ANKRD27, CARD10, CD40, RETREG1, DUSP3, ACTB, FOLH1, DUSP4,
CADM3, ACTR5, ANKRD13C-DT, CAPNS1, LAGE3, CTAG2, LSR, BTN3A1, HROB, EGFR, RECK, EFNA4, ARFGEF1, FERMT2, CYP1A1, CDC42BPA, ZNF862, GABRG2, ESRRA, CD86, ZNF83, TMEM242, CNOT4, GPRC5B, EPHB1,
GRK3, SATB1, GAP43, BCL7A, ODR4, P4HA2, ZSCAN16, KIFBP, AKR1C1, TLE1
